# Streptococcus pneumoniae G54_human_pharyngeal epithelial cells_GDS3041_microbe:16

Organism: Homo sapiens
Source: Enrichr library Microbe Perturbations from GEO
Set type: genes differentially expressed after infection
Resource: http://www.ncbi.nlm.nih.gov/geo/

Up-regulated or higher (176):
AARS1, ACTB, ACTG1, ALDH1A3, ALDOA, ALYREF, ANXA2, ARPC1A, ATP5F1B, ATP5MF, BANF1, BCAP31, BEX3, BSG, CAPNS1, CCNB1IP1, CCT4, CCT5, CD59, CEBPB, CERS2, CFL1, CHCHD2, CLIC1, CNBP,
COX8A, CXCL1, CXCL8, CYC1, CYP1A1, CYP1B1, DBNL, DCTPP1, DDIT4, EEF1A1, EEF1G, EGR1, EIF2S2, EIF3CL, EIF4A1, ENO1, ERP29, FAU, FGFBP1, FOSL1, FTL, GAPDH, GARS1, GLO1, GNB2,
GPAA1, GPX1, H3-3B, HLA-B, HSP90AB1, HSPA1A, HSPA8, HSPB1, HUWE1, ID1, IER2, IER3, IGFBP3, IRF2BPL, KRT18, LCN2, LDHA, MCM2, MIF, MMP13, MRPL49, MT-CO1, MT2A, MVP, NDUFA1,
NFKBIA, NFKBIZ, NOP10, NPC2, NXN, OAZ1, P4HB, PABPC1, PABPC3, PFN2, PHB2, PKM, PLAU, POLR2E, PPIA, PPP1CA, PPP4C, PRDX1, PRMT1, PSMA6, PTGS2, PTTG1, RAC1, RACK1, RHOA,
RHOC, RHOD, RPL10A, RPL12, RPL13, RPL13A, RPL13AP6, RPL17, RPL19, RPL21, RPL23, RPL23A, RPL24, RPL3, RPL30, RPL31, RPL32, RPL37A, RPL38, RPL4, RPL41, RPL7A, RPL8, RPL9, RPLP0,
RPLP1, RPN2, RPS11, RPS15, RPS17, RPS18, RPS19, RPS2, RPS21, RPS24, RPS3, RPS3A, RPS6, RPSA, S100A10, S100A16, S100A2, SERF2, SFN, SIVA1, SLC25A3, SLC25A5, SLC3A2, SLC7A5, SNRPB,
SNRPD2, SRP14, TAGLN2, TAX1BP3, TGFBI, TIPARP, TKT, TMSB10, TMX2, TNFAIP3, TRIB3, TRIM16, TRMT112, TSKU, TSPO, TUBA1B, TUBA1C, TUBA4A, TUBB, UBA52, UBC, UBE2C, UBE2S, UQCRQ, YBX1,
YIF1A

Down-regulated or lower (424):
ABCE1, ACSL1, ACTR3, ADAR, ADD3, ADIRF, ADM, ADNP, AGR2, AJUBA, AKR1B10, AKR1C3, ALG8, AMIGO2, AMOTL2, ANLN, ANP32B, ANXA1, ANXA2P2, ANXA5, APIP, AQP3, ARF4, ARHGDIB, ARPC1B,
ARPC3, ATF4, ATG3, ATP1B3, ATP5ME, ATP5MG, ATP5MJ, ATP5MK, ATP5PF, B2M, BIRC2, BLCAP, BZW1, C14orf119, C1QBP, CAMSAP2, CARD16, CASP1, CASP4, CAST, CAV2, CBX3, CCN1, CCN2, CCNB1,
CCND1, CCT3, CCT6A, CD164, CD24, CD55, CDC20, CDC42EP3, CDK1, CDKN3, CEACAM6, CEBPZ, CETN3, CHMP5, CIAO2A, CKS2, CLDN1, CNIH1, COA6, COL5A2, COMMD8, COX7A2, COX7C, COXFA4, CRIM1,
CRYBG1, CSDE1, CSTF3, CTNNAL1, CTSV, CWC15, CYCS, CYFIP1, CYP24A1, DAD1, DAP3, DBI, DCAF6, DDX21, DDX47, DDX5, DECR1, DEK, DERA, DKK1, DLD, DLGAP5, DNAJB11, DNMT1, DNTTIP2,
DPM1, DSP, DTX4, DYNC1I2, EBAG9, EBPL, EDN1, EED, EEF1B2, EFR3A, EIF2A, EIF3E, EIF4A2, EMC2, EPCAM, EPS8, ERH, ERRFI1, F3, FABP5, FAM220A, FAT1, FEN1, FJX1, FMR1,
FST, FTH1P5, FXYD3, FYTTD1, FZD6, GABARAP, GABARAPL2, GABRP, GGCT, GLOD4, GLUL, GMNN, GNG10, GOLPH3, GPRC5A, GSTP1, GTF2IP1, GTF3C6, H1-0, H19, H2AZ1, H2BC12, H4C3, HAT1, HIKESHI,
HLA-C, HMGB1, HMGB2, HMGCR, HMGN1, HMGN3, HNRNPA2B1, HNRNPA3, HNRNPH1, HSBP1, HSPE1, ID3, IDH1, IFI27, IFIT3, IFITM1, IFITM2, IFITM3, IL7R, ILF2, IMPA1, IRS1, ISCU, ISOC1, ITGA2,
ITGAV, ITM2B, JAG1, KIF14, KIF20A, KPNA2, KRT10, KRT4, KRT5, KRT6A, KTN1, LAPTM4A, LASP1, LDHB, LMO2, LOC100505937, LRP11, LRRC8A, LRRC8D, LSM1, MAD2L1, MAL2, MALL, METTL5, MFSD1,
MGST1, MICU2, MIR1244-3, MIR22HG, MIS12, MMADHC, MMP7, MORF4, MORF4L1, MPLKIP, MRFAP1, MRFAP1L1, MRPL16, MRPL3, MRPL32, MRPL33, MRPL51, MRPS10, MRPS30, MSH2, MSMO1, MT-ATP6, MT-CO2, MT-CO3, MT-ND2,
MT-ND4, MT1H, MX1, MYBL2, MYD88, MYL12B, NAA50, NAE1, NARS1, NCOA4, NDUFA6, NDUFA8, NDUFB1, NDUFB5, NDUFS6, NEAT1, NEDD8, NGRN, NMI, NOP58, NPTN, NSA2, NUCKS1, NUCLEOLIN, NUP107,
OAT, OIP5, OSBPL9, OSR2, PAICS, PALLD, PALS1, PAPSS1, PARK7, PCBP1, PCLAF, PCNA, PDCD10, PDHX, PDIA6, PDLIM1, PEG10, PFDN4, PI3, PIGY, PLAT, PLEKHF2, PLK2, PLS3, PLSCR1,
POLR2B, POLR2G, POLR2H, POLR2K, PPA1, PPIB, PPP1CC, PPT1, PRC1, PRCP, PRKCI, PRR11, PSMA4, PSMB6, PSMB7, PSMB9, PSMC6, PTPRO, RAB13, RAB1A, RAB25, RAB6A, RAD21, RAD51AP1, RAP1B,
RARS1, RBX1, RFC4, RGS2, RHOBTB3, RND3, RNF149, RPA3, RPE, RPL11, RPL14, RPL26, RPL27, RPL35, RPL36AL, RPL5, RPL6, RPL7, RPL7L1, RPS13, RPS14P3, RPS25, RPS8, S100A14, S100A8,
S100P, SAMD9, SAT1, SCGB1A1, SCHIP1, SCP2, SDHA, SDHAP1, SEC31B, SEC61G, SEM1, SERINC1, SLC25A6, SLC38A2, SLPI, SNAI2, SNHG1, SNRPD3, SNRPF, SNRPG, SNX18, SOD1, SPAG1, SPCS1, SPTSSA,
SRP9, SRRM1, SRSF5, SRSF9, STARD7, STK24, STOML2, STRAP, SUB1, SUCLA2, SUMO3, SYPL1, TAF1D, TAF7, TALDO1, TBC1D2, TBCA, TCEAL4, TCEAL9, TDP2, TFPI2, TJP1, TM2D2, TM9SF2, TMA7,
TMBIM4, TMED10, TMEM123, TMEM14C, TMEM167A, TMEM192, TMEM258, TMEM45A, TNFSF10, TOMM20, TOMM5, TOMM7, TOMM70, TPI1, TPRKB, TRIM44, TRMT5, TSPAN1, TSPAN13, TTC19, TUFT1, TXN, TXNDC9, UBE2E3, UBE2L6,
UCA1, UFD1, UQCRB, UQCRC2, UQCRH, USP1, VAMP7, VBP1, WDR45B, WDR82, WNT5A, WWTR1, XRCC5, YAP1, YARS2, YBX3, YTHDF1, YWHAQ, YWHAZ, ZDHHC20, ZFAS1, ZFP36L2, ZNG1A, ZWINT

Study: GDS3041
